Perturbed factor: STAT5B (DataSet_03_263)
Species: Homo sapiens
Database: KnockTF
Method: differential expression after knockdown or knockout of a transcription factor or cofactor; direction is not given

Most changed genes, in the source's order (500):
AGR3, IFI44L, SAMD9, IFI44, CMPK2, PSMB8, BST2, SCUBE2, FGF13, IFI27, CALCR, IFIT3, LAMP3, ABCA12, IFIT1, SLC2A10, CRISP3, PSMB9, OAS2, HMCN1, HERC5, BAX, UBE2L6, ERRFI1, DDX60,
CDCA7L, SYBU, CEACAM6, TRIM16, COL3A1, PLCB4, ARNT2, ELAPOR1, SHFL, CAV1, CSGALNACT1, DSCR8, AGR2, CCDC83, TRANK1, KLK11, IFIT2, NMI, TFF3, PARP12, KRT23, UBE2E2, PCDH8, KRT6A, USP18,
SLITRK6, RLN2, COL5A2, FAS, GALNT7, UGDH, MX2, CSTA, PARP9, SP110, OAS1, ITM2A, GRB14, RAMP3, S100P, MX1, IFT70B, COBL, NTN4, BMP5, FHL1, ARMCX2, OAS3, GBP3, PKIB,
FAT1, VAV3, TAP1, MUCL1, CLIC3, PXDN, CA2, COXFA4L3, ATP8B2, PAPSS2, NFKBIZ, PYGL, KLF4, LGALS3BP, KCNJ8, SH3BGRL, SOX9, MUC1, HS3ST3A1, XAF1, BLNK, GPR137C, LOXL1, RFXAP, TRIM22,
BATF2, PKIA, RTP4, MAP4K3, IFIT5, IFITM1, CEACAM5, SCIN, MAP2, SLC16A14, ISG15, IGF1R, SLPI, RDX, SIDT1, H2BC4, RIGI, TIMP2, STAT1, CALB2, CYP1B1, AKR1C3, GFRA1, CDH18, SPRR1B,
SLC1A1, TAP2, DLST, UBE2M, PIP5K1A, LOC155060, HERC6, TMEM45A, STC1, C14orf132, HOMER1, MVP, NUDT13, MATCAP1, S100A16, PLAT, ASCL1, SPOCK1, TMEM87B, ANXA1, S100A14, CCL5, ARL13B, CTHRC1, TCIRG1,
FILIP1L, APOD, HLA-C, EDARADD, SULF1, SLC39A7, ZDHHC23, IRF7, PDZK1, CARMIL3, MTCP1, H4C8, TMEM140, NBPF4, CLSTN2, HLA-B, FSIP1, ADORA2B, SETBP1, COL4A6, IL20, SOX2, DTX3L, MFSD6, PRICKLE2,
CADPS2, PHOSPHO2, ZNF266, STT3A, TDRD7, COL4A5, PLCXD3, B3GALNT1, MACC1, HLA-A, ATP6V0A4, AGBL2, OPHN1, CTSC, H2BC17, MYO16, PARP14, ZNF516, TMEM268, ZG16B, SERPINA1, DDX60L, AREG, AMIGO2, SDCBP,
BBS12, AP1S1, CPE, ST6GALNAC2, IFIH1, ZNF750, PIAS3, SNRNP40, ARRDC4, TCEAL8, ERC2, MMP26, TM4SF1, ASTN2, FEM1C, TPK1, IRX4, PLS1, ZP4, JSRP1, RAB30, IRF2, LPCAT1, NRIP1, RPS11,
VANGL1, RNF149, DUSP6, PGBD5, PCDH10, NUCB2, H3C2, LXN, C1orf226, RAP2C, LOC100190986, MUC16, PRDM12, ABLIM1, ZNFX1, CTSO, HINT3, LYSMD3, DPYD, GIMAP2, CD36, MEIS2, SELL, TP53INP2, SCARNA15,
LONRF3, GLI1, TFF1, NELL2, PLEKHA7, SFXN1, EVL, VSTM2L, SP100, OR5P2, ZNF879, NTF3, RSAD2, CAPN8, SAMHD1, KIAA0040, ADCY6, RBM43, TNFSF10, CLGN, MED29, HAPLN1, PRM3, PLSCR1, RERG,
MOV10, PDIK1L, LRRC47, SYTL1, SMAD1, CTSH, GNA14, PAN2, OR7A10, LYN, CDKN1A, EGR3, PADI3, PRDM8, MYPOP, CCDC81, ACY1, MEIS1, OXTR, BMPR1B, TSPY1, IFI35, GPR143, CATSPER3, CD59,
LIF, ULBP2, PDE1A, HCK, UPK3B, PEX12, SUCNR1, IL13, NINL, GSG1L, CHAC1, H2BC11, RPS6KC1, CLSTN1, ISG20, LEAP2, TRIM21, PGCKA1, KRTAP4-5, CELSR2, CAPN2, TMEM79, WIPI1, RSPH1, FPGT,
MBNL3, OPN3, DLL1, VTCN1, SDC1, HNRNPA1, SASH1, GNL3L, SSTR4, HMGN5, INPP5E, LOC257396, FBXL9P, RORC, AHR, HCFC2, ATRNL1, TCF15, FOXE3, TOX2, SLC16A4, MNS1, SH2D4A, C21orf91, PCP4,
CXCL12, GCHFR, CCL4, MED15, NEUROG3, CYP1A1, C1QTNF6, CASP7, MALL, DOCK3, PLXNA3, CIMAP1D, BNIP3L, ZDHHC1, C3orf52, VAT1L, LIMK2, MB, ZNF436, WDR5B, SLC22A15, MLLT3, CALM1, NCEH1, FXYD7,
TRIL, FERMT2, GORAB, SH3BGRL2, SCGN, GRHL3, GALNT12, PLEKHN1, RNF112, RASSF1, C6orf141, SFRP5, STRADB, OPTN, ZNF251, GCNT1, GZMB, RET, SSC5D, NT5C2, HES4, GNB4, SGPP2, TARDBP, GPRIN3,
UPK3A, LOC154761, NAT1, KCNC2, CXCL14, NUDT7, PRIM2, FABP5, ST3GAL5, PI4KA, ELOVL7, CIRSR, KRT32, ZNF30, FZD6, IGFBP6, RND1, DFFB, CMTM5, SPMAP1, MICB, STYXL2, DHRS2, ZMAT1, SYCP2,
ZNF418, NPY1R, KRCC1, CTR9, MATN3, WASF3, NR4A2, RFPL2, ZNF680, UBE2T, CCR1, PITPNB, MBOAT1, H2BC21, KCNH8, THOC6, FGF17, RPS6KA1, CDKN2D, EPHX3, PHF11, RAMP1, ZBTB1, PLPP1, CRLF3,
LOXHD1, GJA8, COL12A1, DENND4B, ZHX1, UTRN, DPYSL2, IFITM3, PABPN1, FAR1, FBXO27, FAM193A, ACAP3, SLC46A3, BATF, TTC39C, SLC35A5, FBLN2, ZBTB48, NAPSA, GPX8, HCG4, SPINK4, ZFYVE26, AJAP1,
MIX23, BAMBI, SFMBT2, NLRC5, HOXB2, MRPL11, GAL, ADIPOR2, DRAM1, OR2H2, DUSP4, GYS1, VPS37A, PSTPIP2, ARL15, UBE2E3, GSDMD, EYA2, COL9A3, ANKRD35, SAXO6, CAV2, PRORSD1P, TWSG1, MIR34A
